Organism: Homo sapiens
Source: Enrichr library LINCS L1000 Chem Pert
Set type: genes differentially expressed after treatment with a drug or compound
Resource: https://clue.io/

Up-regulated or higher (35):
NR4A1 KCNQ2 BBS4 KAT7 IFRD1 ATP6V1E1 ZCCHC24 L1CAM ZBTB24 CD86 MTERF4 ABHD2 DCTN5 CLCNKB TBC1D1 CRB1 PRY PAPPA2 KHDRBS3 NCKAP1 KCNJ12 BET1 IFNA14 PTMA HAVCR1
NRG1 ATG12 ADRA1A FBLN2 TDRD3 CRELD2 CDK10 NPHS1 IL16 GNL3L

Down-regulated or lower (17):
COPS7B, B9D2, DRD1, PTPN21, MTCL1, ARHGEF18, IGFBP1, INPP1, H2BC8, EXTL1, METRN, COPS8, FBXO9, LSR, BACE2, GTSE1, ADSS2

Gene set: CPC012 ASC 24H-BRD-K56596360-10.0
